# TRERF1

Organism: Homo sapiens
Source: CM4AI KOLF21J CRISPRi Gene Perturbation Atlas, Harmonizome

Up-regulated genes (231):
ACAN, AEBP1, AFG1L, AKAIN1, AKR7A3, AKTIP, ALDH8A1, AMER3, ANGPTL7, ANKRD23, ANKS4B, ANXA13, APOBEC3H, APOF, ARSI, ASIC3, ATP5MC3, B3GNT8, BRMS1L, BTG4, C11orf87, C1orf87, C1QL2, C1QL3, C2CD4B,
C9orf57, CA5A, CAMK2A, CAP2, CARD14, CBLN3, CCDC170, CCDC197, CCL27, CCR4, CCR6, CD3D, CDKN2C, CDRT15L2, CERS2, CFI, CGRRF1, CLCNKA, CLEC4D, CSAG1, CSF3R, CST1, CST11, CST2, CTAGE9,
CTSF, CYP27C1, CYTIP, DDX4, DHH, DHRS7C, DLL4, DMAC1, DMKN, DNAH12, DNAJC22, DRD5, DYNC1I1, ECM1, EIF1, EIF3CL, EIF4A3, ENOPH1, EPB42, EPHA1, EPHA10, EPSTI1, ERFL, EYA1, FAM168A,
FAM90A1, FBXL13, FCN1, FCRLB, FKBP1C, FMOD, FNDC10, FNDC9, GAD1, GAL, GALNT15, GBA1, GMNC, GNG8, GNMT, GPR85, GPRASP3, GPT, GPX4, GRIN3B, GRK2, GRP, GRPR, HDAC6, HEATR9,
HHATL, HLA-DQB2, HNRNPA1L3, HPGD, HSD3B2, HTR1B, HTR4, IFNAR2, IL1A, IL22RA1, IL2RA, IL31RA, IL33, IL5RA, IL9R, INHBA, INO80, ISLR, ITGA10, ITGBL1, ITIH2, KCNE1, KCNN4, KCNU1, KLF1,
KLF2, KLHL6, KRT15, KXD1, LANCL1, LHB, LIN28B, LOC122526780, LONRF3, LOX, LRRC46, LRRC52, LTA4H, LY6S, MAGEA12, MATCAP2, MEOX1, METTL21C, MIA, MS4A12, MS4A14, MYCT1, NAA16, NEDD8, NME4,
NPFFR1, NPPB, OOSP4A, OPALIN, OR14A2, OR1B1, OSGIN1, OTUD6A, P2RY6, PAX5, PCDH7, PCDHGA12, PCDHGA2, PDE1B, PGLYRP2, PLEK2, PLEKHA1, PMCH, PNLIPRP1, PNMA8B, POSTN, POTEF, PPEF2, PRDM16, PROC,
PTGER1, PTH1R, PTTG2, PXT1, RAB19, RAB5B, REM1, RIIAD1, RNF17, RPEL1, RPUSD1, RSAD2, S100G, S100Z, SAMD7, SELE, SERPINB4, SERPINB8, SIRPB2, SLC16A4, SLC17A3, SLC39A6, SLC44A4, SLC9A3, SLCO2B1,
SMIM26, SOX5, SP140L, SPATA31G1, SPRR2F, STARD9, TBC1D28, TCEA3, TCF21, TDRD6, TLR8, TM4SF19, TMEM106A, TMEM225B, TMEM88, TMIGD1, TOR4A, TOX3, TPSB2, TRPV3, TUBA3E, VTI1B, VTN, ZBP1, ZBTB32,
ZFP92, ZNF195, ZNF441, ZNF695, ZNF831, ZSCAN26
